Dexfenfluramine
Homo sapiens, Enrichr library LINCS L1000 Chem Pert Consensus Sigs

Set type: genes differentially expressed after treatment with a drug or compound
Resource: https://maayanlab.cloud/sigcom-lincs/#/Download

Up-regulated or higher (247):
ABCF2, ADD3, AGR2, AHCYL1, AK4, AKAP7, AKR7A2, AKR7A3, ALDOC, APBA2, APLP2, APOBEC3B, AQP4, ARHGEF6, ATP1A1, ATP6V0E2, AUTS2, BBOX1, BCL2A1, CAMK2N1, CAPG, CAPZB, CARMIL1, CAVIN2, CCR7,
CD59, CD99, CENPE, CEP70, CHI3L1, CHI3L2, CHL1, CKB, CKS2, CLIC3, CLNS1A, CNN3, CNR1, COBL, CPPED1, CRIP1, CRYBG1, CRYL1, CS, CSGALNACT1, CST3, CTSZ, CX3CL1, CXADR, CXCL11,
CXCL5, CXCL9, CXCR2, CYFIP1, DCBLD2, DDIT4, DDOST, DDX3Y, DEFB1, DHCR7, DHTKD1, DIO2, DIRAS3, DLST, DNAJB1, DRC9, DUSP1, DUSP2, EHF, EIF1AY, ELOVL5, EML4, EPHA4, ERGIC3, FABP7,
FAM171A1, FCN1, FLNA, FYB1, GALNT12, GALNT3, GASK1B, GDI2, GFAP, GIMAP5, GLIPR1, GPD1L, GPM6B, GPR18, GPR37, GTF2I, GYPC, HAT1, HIPK3, HLA-DOB, HLTF, HMGCS1, HMGN1, HNMT, HSPA8,
IARS2, ID1, ID4, IDI1, IDO1, IFI44L, IGFBP2, IGFBP5, IPCEF1, ITGB3, ITPR1, KCNJ2, KCNMB1, KDM5D, KRT81, KYNU, LAMP3, LEF1, LGALS2, LMNB1, LMO4, LRIG1, LTA4H, LTF, LY6D,
MAL, MAP3K5, MAP7, MAPK1, MAPK14, MARCKSL1, MGP, MMP12, MMP7, MRPS2, MS4A3, MSMO1, MYLK, MYO5C, NACC2, NEBL, NFIB, NFYA, NME4, NPC2, NPTXR, NR2F1, NR3C1, NRGN, NRN1,
NUSAP1, OSMR, P2RY14, PACSIN2, PADI2, PAK1, PAPPA, PBX1, PCDH9, PDAP1, PDE4B, PDGFC, PEA15, PF4, PFKL, PGD, PKIG, PLOD2, PPP3CA, PRAME, PRF1, PRKAG1, PRKCA, PRKCB, PRKCH,
PSAP, PTBP3, QDPR, RAB23, RAB25, RAD23B, RARRES1, RCAN1, RFC2, RHOC, RIPK2, RMND1, RNASE6, RPN2, RPS26, RPS4Y1, S100A10, S100A7, SAMHD1, SCAMP1, SCD, SELL, SEMA3A, SERPINA3, SERPINB6,
SERPINE2, SERPINI1, SET, SFRP1, SH3GLB2, SH3YL1, SHTN1, SLC15A2, SLC22A4, SLC2A3, SLC47A1, SLC4A4, SLC5A6, SLC6A4, SLC7A11, SMARCA1, SNAP25, SNX10, SORBS2, SORD, SORL1, SOX9, SPC25, SPP1, SRC,
SSX2IP, ST3GAL5, STC1, SUMO3, SVIL, TATDN2, TBC1D4, TBX3, TGFBR2, TGM2, TM4SF1, TMOD3, TNC, TNIK, TPX2, TRIB2, TSC22D1, TSPYL5, TUBB, WWTR1, ZBTB18, ZFP36L1

Down-regulated or lower (247):
ABCC5, ABCG1, ACKR3, ACOT9, ACTC1, ADCY9, ADH1B, ADIPOQ, ADIRF, ADO, ADRA2A, AHNAK2, AHR, AKAP1, AKR1C1, AKR1C2, ALOX15B, AMOTL2, ANGPTL2, AOPEP, APBB2, AQP3, ARHGDIB, ARMCX1, ARNT2,
ASPN, ASS1, BCAM, BGN, BMP2, BRD4, C1QB, CASP10, CAVIN3, CCDC86, CCND2, CD55, CDC25B, CDKN1B, CEBPA, CEMIP, CERS2, CFH, CILP, CLEC2B, CLEC3B, CLIC5, COL10A1, COL14A1, COL16A1,
COL17A1, COMP, CP, CRYAB, CSRP2, CTSD, CTSK, CXCL12, CXCL14, CYP1B1, DAPK1, DCN, DDX39A, DDX3X, DENND1B, DLC1, DUSP11, DUSP7, ECM1, ECM2, EGR2, EIF1AX, ELN, EPS8L2, ESR1,
EVI2A, EXT1, F2RL1, FABP4, FABP5, FBLN2, FEZ1, FKBP1B, FMOD, FRZB, FST, FXYD3, FZD2, G0S2, GALNT6, GCNT3, GNA15, GOLGA8A, GOLGA8H, GPNMB, GULP1, HCFC1R1, HLA-DQA1, HOMER3, HSD17B2,
HSPG2, HTRA1, IFI27, IGF1, IGFBP6, IKZF1, IL32, INAVA, INHBA, INPP4B, IPO13, ITGAM, ITGB1BP1, ITGB4, JCHAIN, KCNS3, KRT14, KRT17, L1CAM, LAMA3, LAMB1, LAMB3, LAMP5, LGALS3BP, LPCAT4,
LPL, LYPLA1, MAF, MAPKAPK2, MECOM, MEOX2, MEST, MFAP2, MFAP4, MFAP5, MICAL1, MMP1, MMP10, MMP2, MN1, MNT, MRPL34, MSMB, MTUS1, MYBPC1, NAT1, NFATC3, NGFR, NNMT, NOTCH1,
NPY1R, NR2F6, NRIP1, NTAN1, NUAK1, NVL, NXN, OLFML1, OLFML2A, P3H1, PAPSS2, PDE4A, PDGFRL, PDLIM3, PELI1, PHLDA1, PIEZO2, PIM1, PLEKHM1, PLIN1, PLIN2, PLK2, PLTP, PMM2, POLR2I,
PPIP5K2, PTGIS, PTPN13, PTPRC, PUDP, PYCARD, RAB8A, RAB9A, RABGGTB, RBBP8, RCAN2, RET, REX1BD, REXO2, RGS4, RGS5, RHBDF1, RND3, RNF115, RTN2, RUNX1, S100A4, S100A8, SAMSN1, SCG5,
SCGB2A1, SDC1, SDCBP, SEPHS2, SERPINF1, SFRP4, SGCE, SGK1, SHB, SIX1, SLC25A46, SLC30A1, SLC38A1, SLCO4A1, SLPI, SMC1A, SMIM7, SNAI2, SORBS3, SPINK1, SPON2, SUPV3L1, SV2C, SWAP70, TAX1BP3,
TGFB1I1, THAP11, THBS1, THBS2, THBS4, TIMM9, TIMP1, TIMP3, TMEM176B, TMEM70, TNNT1, TRIM29, TRIM8, TSPAN1, TUFT1, TWIST1, TXNDC9, UCP2, UROS, WASL, WDR13, ZNF395
